Day Ips Sincor1 Sioct4 GSE139376 1
Mus musculus, Enrichr library RNAseq Automatic GEO Signatures Mouse

Study: GSE139376
Set type: genes differentially expressed between conditions of a GEO RNA-seq study

Up-regulated or higher (250):
C1ra, H2-M3, Ankrd35, BC067074, Arhgap18, Cyth3, Vit, Slc22a4, Bmp4, Mov10, Mndal, Gna14, Slc1a4, Sesn3, Jmjd1c, Rerg, Plin4, Slc44a1, Atp6v1b2, Tmem178, Brms1l, Sall1, Trabd2b, Ppl, Zfp608,
Hexb, Lpcat3, Slc8a3, Tsc1, Hoxa13, Plekha6, Ypel4, Gm28035, Sting1, Phactr1, Rbm20, Gprasp1, Mylk4, Slc38a6, Oplah, C2cd4a, Gm12435, Meis2, Wdr45, Psme1, Mpzl2, Eps8, Lama3, Vstm4, Il6ra,
Kitl, Septin8, Axin2, Tox3, Nes, Arrdc3, Arnt2, Peg10, Adamts15, Wdr6, Pitpnm3, Mgat3, Krt19, C1qtnf1, Tgfbi, Irf2bpl, Galnt15, Tob1, Lpar2, Btg2, Ugt8a, Rfx5, Mgp, Lamc2, Dmkn,
Ca2, Epas1, Lpar4, Cttnbp2, Ccnd1, Tspyl5, Wfdc2, Scd2, Rims2, Mccc1, Ddc, Slc22a23, Dapp1, Htra3, Smarca2, Tgm1, Atosa, Zfp217, Jade2, Cd34, Osbp2, Pcdhb21, Rec8, Rnf43, C1s1,
Gdpd2, Hdac6, Gsdmd, Spred1, Ahr, Tmem260, Tcf4, Thbd, Gm15443, Gm26920, Pygo1, Spred3, Errfi1, Vtcn1, Dusp18, Tmem53, Scamp1, Tnfrsf19, Sptlc2, Limch1, Ptpn3, Khnyn, Agpat4, Srpx, Ypel2,
Pcdhga1, Gpm6b, Noct, Col6a5, Prdm16, Pcdhga4, S1pr3, Pappa2, Dsc2, Nap1l5, Cul7, Cln6, Tm6sf1, Robo2, Rigi, Etl4, Glb1l2, Pagr1a, Pcdhb19, Spta1, Hmga2, Ltbp3, Tgfbr3, Perp, Arhgef6,
Ctdsp2, Rin2, Kank1, Zdhhc15, Abi3bp, Gm16042, Calcb, Agtrap, Pcdhb5, Msx1, Prrg4, Mal, Dpp4, Pex5l, Sipa1l2, Patj, Snap47, Gata2, Clca3a2, Enox1, Tril, Chst3, Sned1, Kat2b, Sgip1,
N4bp2, Card10, Ripor3, Deptor, Plpp3, Msln, Wdr86, Tceanc, Nfatc2, Spsb4, Vps11, Ermp1, Trp53inp1, Rhou, Echdc3, S1pr1, Tgfbr2, Cmtm3, Scara5, Abcd2, Egfl6, Tmem26, Dusp5, Vgf, Igtp,
Jarid2, Abhd2, Vill, G6pdx, Pik3ip1, Casd1, Sema3b, Tpcn2, Epn3, Cpt1a, Rbpj, Tnfrsf1a, Ccn3, Sort1, Irgm2, Elmod1, Igf2, Zfp395, Maml3, Gstt3, Dock10, Slc5a3, Pex3, Stat2, Pcdhga7,
Tmem150a, Gm10182, Otud1, Phyh, Irf1, Scube3, Tgm3, Ncoa3, Pals1, Zfp810, Spry2, Fgf10, Hsd17b11, Parp4, Rnf144b, Mall, Aldh1a2, Pros1, Abca1, Apol6, Irs2, Tfap2b, Pdgfra, Gprc5a, Tmprss5

Down-regulated or lower (250):
Ablim3 Abracl Actr5 Aimp2 Ak2 Ankrd13b Arhgap33 Arhgap39 Arl4d Armc6 Aspn Atad3a Atpaf2 B430218F22Rik BC035947 Bcl11b Bend6 Bid Bmp8b Bok Bop1 C3 Ca12 Cbx2 Ccdc137
Ccdc38 Cdc20 Cdh3 Cdk18 Cdr2 Colgalt1 Cops7b Crcp Crip2 Ctdp1 Ctu1 Ddx51 Dgkz Dimt1 Dnaaf2 Dnaaf5 Dph2 Dusp19 Ecscr Ecsit Eef1akmt3 Eif6 Elovl4 Eno3 Enoph1
Exosc1 Exosc2 Exosc4 F930015N05Rik Faap24 Fabp5 Fam89a Fgfr3 Fkbp11 Fpgs Fstl3 Fzd9 Gatm Gdpd5 Gfod1 Glipr1 Gm12715 Gm13204 Gm13453 Gm16580 Gm1866 GM20721 Gm28635 Gm5616 Gm6158
Gm6311 Grk6 Grwd1 Havcr2 Hdac10 Hgh1 Hip1r Hmx1 Hspbap1 Ifrd1 Ifrd2 Il17d Impdh1 Ino80e Ints15 Irf5 Itga9 Jmjd6 Kansl2-ps Kcnd2 Kcnip3 Kcnq5 Kctd13 Kctd3 Kctd5
Klf16 Klf4 Klhdc4 Kti12 Ldha Lingo1 Lmo1 Lratd2 Lyar Lypd1 Macir Mafk Map3k6 Mars2 Mcrip2 Med27 Mettl1 Mettl13 Mfsd2a Mkx Mogs Mrm3 Mrps12 Mxd3 Myo19
Naip5 Nanos1 Nat8f7 Nat8l Ndufaf5 Ngef Noa1 Noc2l Noc4l Myc Nol9 Nop16 Nop2 Npas1 Nsun5 Nt5dc2 Nubp2 Otub2 P2ry2 Pacc1 Pcsk9 Pde12 Pde2a Peg12 Pemt
Pfkfb3 Pgam5 Pgp Phgdh Pim3 Pimreg Pkia Pla2g12a Pla2g4c Plpp2 Pola2 Pold2 Polr1e Polr1g Polr3h Pomk Pou5f1 Pprc1 Prmt7 Prr7 Ptpru Pus1 Rangap1 Rangrf Rbm19
Rcc1 Rcc1l Rdh14 Recql4 Rgs19 Rmdn3 Rnf126 Rpl39l Rpusd2 Rrp12 Rrs1 Rsad1 Ruvbl2 Saa3 Sars2 Serf1 Setd6 Sh2b2 Sh2d4a Sigmar1 Six2 Slc16a10 Slc19a1 Slc25a44 Slc29a1
Slc29a2 Slc29a4 Slc35h1 Slc5a6 Slc66a2 Slc7a1 Smyd5 Snapc1 Sox2 Spn Sppl2b Spry3 Srm St6galnac4 Stk26 Surf6 Taf4b Taf5l Tagln2 Tatdn2 Tcfl5 Tcof1 Tfap4 Tgm2 Thap11
Timm50 Tmem88 Tmem97 Tnfrsf21 Tomm40 Top1mt Trmt61a Ttl Tubb2a Tubb3 Tysnd1 Ube2g2 Uhrf1 Ung Usp36 Vwa5b2 Wdr46 Whrn Wrnip1 Yrdc Zc3h12a Zcchc9 Zic1 Znrd2 Zpr1
